Organism: Homo sapiens
Source: Enrichr library LINCS L1000 Chem Pert
Set type: genes differentially expressed after treatment with a drug or compound
Resource: https://clue.io/

Up-regulated or higher (107):
- CLU (clusterin)
- KRT14 (keratin 14)
- SERPINA5 (serpin family A member 5)
- LDOC1 (LDOC1 regulator of NFKB signaling)
- ALCAM (activated leukocyte cell adhesion molecule)
- DEPP1 (DEPP autophagy regulator 1)
- CYFIP2 (cytoplasmic FMR1 interacting protein 2)
- AGR2 (anterior gradient 2, protein disulphide isomerase family member)
- DRC9 (dynein regulatory complex subunit 9)
- CIRBP (cold inducible RNA binding protein)
- OLFM4 (olfactomedin 4)
- STC2 (stanniocalcin 2)
- CD9 (CD9 molecule)
- BTG2 (BTG anti-proliferation factor 2)
- ELAPOR1 (endosome-lysosome associated apoptosis and autophagy regulator 1)
- TRIM2 (tripartite motif containing 2)
- RPL36 (ribosomal protein L36)
- CD52 (CD52 molecule)
- ENPP2 (ectonucleotide pyrophosphatase/phosphodiesterase 2)
- GATA3 (GATA binding protein 3)
- FXYD3 (FXYD domain containing ion transport regulator 3)
- SRGN (serglycin)
- PRKAR1A (protein kinase cAMP-dependent type I regulatory subunit alpha)
- YPEL5 (yippee like 5)
- GDF15 (growth differentiation factor 15)
- SLC39A6 (solute carrier family 39 member 6)
- STOM (stomatin)
- PAPSS2 (3'-phosphoadenosine 5'-phosphosulfate synthase 2)
- H2BC21 (H2B clustered histone 21)
- ATP1B3 (ATPase Na+/K+ transporting subunit beta 3)
- CD24 (CD24 molecule)
- NEBL (nebulette)
- AGTR1 (angiotensin II receptor type 1)
- FBP1 (fructose-bisphosphatase 1)
- PPP3CA (protein phosphatase 3 catalytic subunit alpha)
- TBC1D9 (TBC1 domain family member 9)
- HTATIP2 (HIV-1 Tat interactive protein 2)
- DDIT4 (DNA damage inducible transcript 4)
- CYP1B1 (cytochrome P450 family 1 subfamily B member 1)
- KRT15 (keratin 15)
- GPR137B (G protein-coupled receptor 137B)
- GJA1 (gap junction protein alpha 1)
- SCGB1D2 (secretoglobin family 1D member 2)
- DNAJC12 (DnaJ heat shock protein family (Hsp40) member C12)
- H2AC6 (H2A clustered histone 6)
- TGFBR2 (transforming growth factor beta receptor 2)
- PERP (p53 apoptosis effector related to PMP22)
- XIST (X inactive specific transcript)
- LY75 (lymphocyte antigen 75)
- PTGDS (prostaglandin D2 synthase)
- NRP1 (neuropilin 1)
- WLS (Wnt ligand secretion mediator)
- ADIRF (adipogenesis regulatory factor)
- IGFBP2 (insulin like growth factor binding protein 2)
- APOD (apolipoprotein D)
- TACSTD2 (tumor associated calcium signal transducer 2)
- BTG1 (BTG anti-proliferation factor 1)
- DNAJB2 (DnaJ heat shock protein family (Hsp40) member B2)
- SIGLEC15 (sialic acid binding Ig like lectin 15)
- ZMAT3 (zinc finger matrin-type 3)
- PPIC (peptidylprolyl isomerase C)
- DSP (desmoplakin)
- CCNG2 (cyclin G2)
- MME (membrane metalloendopeptidase)
- TIMP1 (TIMP metallopeptidase inhibitor 1)
- RHOB (ras homolog family member B)
- CFD (complement factor D)
- PALLD (palladin, cytoskeletal associated protein)
- ARL6IP5 (ARF like GTPase 6 interacting protein 5)
- WIPI1 (WD repeat domain, phosphoinositide interacting 1)
- GABRP (gamma-aminobutyric acid type A receptor subunit pi)
- CYB5A (cytochrome b5 type A)
- HBD (hemoglobin subunit delta)
- SERPINB5 (serpin family B member 5)
- PIK3CA (phosphatidylinositol-4,5-bisphosphate 3-kinase catalytic subunit alpha)
- GNS (glucosamine (N-acetyl)-6-sulfatase)
- IFI27 (interferon alpha inducible protein 27)
- TPD52L1 (TPD52 like 1)
- SCUBE2 (signal peptide, CUB domain and EGF like domain containing 2)
- MYO6 (myosin VI)
- FAM50A (family with sequence similarity 50 member A)
- TTC3 (tetratricopeptide repeat domain 3)
- SH3YL1 (SH3 and SYLF domain containing 1)
- NEDD4L (NEDD4 like E3 ubiquitin protein ligase)
- SNX2 (sorting nexin 2)
- SMAD3 (SMAD family member 3)
- MAN1A1 (mannosidase alpha class 1A member 1)
- CTSA (cathepsin A)
- CYP1A1 (cytochrome P450 family 1 subfamily A member 1)
- NEDD9 (neural precursor cell expressed, developmentally down-regulated 9)
- H2BC5 (H2B clustered histone 5)
- PDCD4 (programmed cell death 4)
- KLHL24 (kelch like family member 24)
- FABP4 (fatty acid binding protein 4)
- CDKN1A (cyclin dependent kinase inhibitor 1A)
- MMP12 (matrix metallopeptidase 12)
- HBP1 (HMG-box transcription factor 1)
- GULP1 (GULP PTB domain containing engulfment adaptor 1)
- DNASE1L1 (deoxyribonuclease 1 like 1)
- GSN (gelsolin)
- ITPR2 (inositol 1,4,5-trisphosphate receptor type 2)
- MMP7 (matrix metallopeptidase 7)
- VDAC1 (voltage dependent anion channel 1)
- GSTM3 (glutathione S-transferase mu 3)
- TXNIP (thioredoxin interacting protein)
- LRBA (LPS responsive beige-like anchor protein)
- MVP (major vault protein)

Down-regulated or lower (105):
AGT ARHGDIB ATF5 AURKA BCHE BIRC5 BUB1 C3 CCNA2 CCNB1 CCNB2 CDC20 CDC45 CDC6 CDCA3 CDCA4 CDH2 CDK1 CDKN2C CDKN3 CENPU CEP55 CFB CFH CHORDC1
CIT COL1A2 COPS7A DBF4 DLGAP5 DLK1 FABP5 FABP7 FEN1 FOXM1 GGH GINS2 GRWD1 GTPBP8 GTSE1 HMMR HOXC10 ICAM3 IFRD2 IGKV4-1 IGL IMPA2 INAVA ITM2A KIF14
KIF18B KIF20A KIF4A LIG1 LMNB1 LYN MAD2L1 MCAM MCM4 MCM5 MCM6 MELK MYBL2 NCAPG2 NEIL3 NEK2 NIBAN1 NREP NT5DC2 OIP5 PADI2 PBK PCLAF PDLIM1 PLK1
POLE2 PRC1 PRKCH PSRC1 PTTG1 RACGAP1 RBP1 RCAN2 RRM2 SDC2 SHCBP1 SKP2 SLC1A3 SPC25 STMN1 TK1 TMEM176A TMPO TNFAIP6 TOP2A TPX2 TRIP13 TSPAN4 TTK TXNDC9
UBE2C VCAN YKT6 ZIC1 ZWINT

Set: LJP009 MCF7 24H-JWE-035-3.33
